Organism: Homo sapiens
Source: Enrichr library LINCS L1000 Chem Pert
Set type: genes differentially expressed after treatment with a drug or compound
Resource: https://clue.io/

Up-regulated or higher (43):
PLAU, CAMK2N1, TPP1, LAMA3, GSN, NET1, POLD4, ATP9A, ATP6AP1, MSLN, H2AC25, BHLHE41, SORL1, ITGB5, MAN2B1, H1-2, MEIS1, BCAM, LDOC1, VAMP8, AGRN, TXNIP, COL9A2, IRS2, BASP1,
LEPROT, BBLN, LAMC2, CCN2, ITGB4, AMDHD2, FAM3C, H2BC8, DNAJC6, FEZ2, MXRA7, LAMP2, GADD45B, GRN, CNOT4, PRSS23, IGFBP2, PDGFC

Down-regulated or lower (44):
- AKR1B10 (aldo-keto reductase family 1 member B10)
- AOC1 (amine oxidase copper containing 1)
- AP1S2 (adaptor related protein complex 1 subunit sigma 2)
- AUTS2 (activator of transcription and developmental regulator AUTS2)
- BAZ1A (bromodomain adjacent to zinc finger domain 1A)
- BNIP3 (BCL2 interacting protein 3)
- CD36 (CD36 molecule (CD36 blood group))
- CD44 (CD44 molecule (IN blood group))
- CDK1 (cyclin dependent kinase 1)
- CEACAM5 (CEA cell adhesion molecule 5)
- CEP15 (centrosomal protein 15)
- CHORDC1 (cysteine and histidine rich domain containing 1)
- CYCS (cytochrome c, somatic)
- DBI (diazepam binding inhibitor, acyl-CoA binding protein)
- DEGS1 (delta 4-desaturase, sphingolipid 1)
- FEN1 (flap structure-specific endonuclease 1)
- FH (fumarate hydratase)
- GAS2 (growth arrest specific 2)
- GINS2 (GINS complex subunit 2)
- GPX7 (glutathione peroxidase 7)
- HELLS (helicase, lymphoid specific)
- HSPH1 (heat shock protein family H (Hsp110) member 1)
- IMPA2 (inositol monophosphatase 2)
- ITM2A (integral membrane protein 2A)
- KLF4 (KLF transcription factor 4)
- MB (myoglobin)
- MCM4 (minichromosome maintenance complex component 4)
- ME2 (malic enzyme 2)
- PDHX (pyruvate dehydrogenase complex component X)
- PLAGL1 (PLAG1 like zinc finger 1)
- POLE2 (DNA polymerase epsilon 2, accessory subunit)
- PTP4A3 (protein tyrosine phosphatase 4A3)
- PUDP (pseudouridine 5'-phosphatase)
- PUF60 (poly(U) binding splicing factor 60)
- RFC3 (replication factor C subunit 3)
- RPL39L (ribosomal protein L39 like)
- RRM1 (ribonucleotide reductase catalytic subunit M1)
- SCGB2A2 (secretoglobin family 2A member 2)
- SLC1A4 (solute carrier family 1 member 4)
- SLC43A3 (solute carrier family 43 member 3)
- STEAP1 (STEAP family member 1)
- TNFAIP6 (TNF alpha induced protein 6)
- TOX3 (TOX high mobility group box family member 3)
- ZIC1 (Zic family zinc finger 1)

Gene list: LJP007 PC3 24H-everolimus-10
